Gene list: PROKR2 knockdown 96h HT29
Species: Homo sapiens
Database: Enrichr library L1000 Kinase and GPCR Perturbations
Set type: genes differentially expressed after knockdown, knockout, mutation or overexpression of the named gene
Resource: https://clue.io/

Up-regulated or higher (300):
AAAS, AAMDC, ABCB11, ABHD6, ACKR5, ACVR1B, ADAM15, ADGRE3, ADH1C, ALG12, APBA3, APOBEC3F, APOC3, ARHGAP1, ARHGAP22, ARHGEF28, ARMC6, ARR3, ARRB2, ASXL2, ATP5MC2, ATXN8OS, BACH1, BTF3, C13ORF41,
C6orf15, C8A, C8B, CA5A, CACNA1S, CALML3, CAPN10, CBX6, CCDC70, CCDC88A, CCNT1, CD3G, CD40LG, CD5L, CDH20, CLDN5, CNR1, COPE, COX6A2, CPNE7, CRBN, CRTC1, CSN3, CSNK2A1, CTNNA3,
CXCL2, CXCR1, CYP2C18, DCAF11, DDX39A, DDX49, DGLUCY, DLEU1, DNAAF11, DNAH6, DNAJC11, DNASE1L3, DNMT3L, EEF1AKMT2, EFCAB6, EIF2B1, EIF5B, ENO3, EPHA3, ERN1, ERN2, F13B, FAM117A, FAM153A, FAM174B,
FAM182B, FAM32A, FAU, FBXL8, FCMR, FCN2, FHOD1, FKBPL, FLCN, FLT3LG, FRAS1, FZD4, GCGR, GET3, GK, GK3, GMEB2, GNL2, GOT1, GP6, GPER1, GPR135, GPRIN2, GRB10, GTF3C2,
GVINP1, H2AC11, H3-3B, HAO2, HDLBP, HEATR6, HEMK1, HIVEP3, HNF4G, HRAS, HS3ST3B1, HTR1A, IGHG1, IGLV4-60, IL12A, INPP5B, INSL6, IRF2BP1, IRX4, IVL, JAG2, KCNAB3, KCNJ6, KIF25-AS1, KLF15,
KLHDC2, KLHL21, KLHL36, KLRG1, KMT2D, LAG3, LAMA4, LILRA2, LINC00474, LOC729164, LPA, LRRFIP2, LUZP4, MAGEA10, MAGI1, MAP1S, MAP3K14, MAPKBP1, MASP2, MC2R, MCF2L2, MEF2A, MOK, MORF4L2, MRPS30,
MST1, MTNR1A, MVK, MYG1, NAA11, NAA40, NADK, NAIP, NARS2, NASP, NCR1, NDST4, NEK3, NEUROD2, NHERF4, NOL10, NRBF2, NUP205, NYX, OCLM, OR3A3, OR7A17, OR7C1, PACRG, PAX1,
PBK, PCBP3, PCSK6, PDAP1, PDE8B, PDHB, PDK4, PHKG1, PIEZO1, PIN1P1, PKD1, POT1, PPP5C, PQBP1, PRDM13, PRKAG2, PRPF31, PRR34, PRRX2, PSD4, PSMC5, PUS1, PVALB, PXDN, PYGO1,
RAB33B, RAB4B, RACK1, RASAL1, RASSF8, RBM19, RBMXL2, RDH8, REEP2, REEP4, RERE, RFC5, RFX1, RGS6, RHOT2, RPL13A, RPL14, RPL24, RPL32, RPL37, RPL39, RPL9, RPP38, RPS14P3, RPS16,
RPS20, RPS23, RPS28, RPS3, RPS6, RPS7, RPSA, RSU1, RXFP3, S100A3, SCNN1B, SDHAF1, SERPINA4, SEZ6L, SFSWAP, SH3GL1, SIGLEC5, SLC17A7, SLC22A1, SLC25A14, SLC25A5, SLC2A10, SLC38A6, SLC7A4, SMARCA4,
SMURF1, SMYD2, SOX21, SPP2, SSBP2, SSTR3, SSX7, ST8SIA2, ST8SIA4, STK32B, STOML1, SUGP1, SULT2A1, TAS2R7, TAT, TCP11, TEP1, TEX261, TEX264, TF, TFCP2, TFCP2L1, THAP4, THG1L, TIAM1,
TMOD2, TNFRSF10C, TPSB2, TPT1, TSNAXIP1, TSPAN9, U2AF2, UBAC1, UBE2D1, UBE2K, ULBP1, ULK4, UTP14A, VPS13D, WDR12, XCL1, XPNPEP2, XYLB, ZNF266, ZNF408, ZNF446, ZNF471, ZNF571, ZNF692, ZSCAN5A

Down-regulated or lower (300):
FLJ11710 PKD1L1-AS1 ICE2 BNIP3 ABCC10 SDC3 TAS2R9 LARP6 HRK CYP46A1 INTS7 ZIC4 DPF1 RAPGEF2 CYP2U1 FOXH1 CDC23 GRM7 TSPY1 NRG2 ASIC2 MEGF9 SMARCA1 MAPK11 PGGT1B
NGRN NAA35 AKAP5 PREX2 MSI1 MED27 FIRRM FTH1P5 MRPL20 IVD HTN3 TAOK2 PKP4 IER3 NFYA SLC25A46 AGTPBP1 ALDH5A1 GABRG3 EDDM3A OTULINL OR10H1 MARCKSL1 CABYR TTC39A
RFX3 NTN3 DUSP21 DHDDS ACSL6 PRND PSG11 USP9X HNF1B NMBR REEP1 KCNJ4 TNR CYB5B MXRA8 ATOH1 LMTK1 EGFL7 STAP1 PSORS1C1 RXYLT1 LOC100506653 GEMIN7 ONECUT2 ZDHHC6
ATXN7L3B GREB1 KCNQ2 KLHL23 TCP10L3 ST20 JADE3 GABARAPL3 CNTN2 THAP1 SLC39A8 CHRM5 SORCS3 CYP2A7P1 CSDC2 ZKSCAN3 ERBB2 TIMP3 ECE2 ADI1 ATP2B3 ZXDB ZDHHC13 NKAIN1 PEX13
ELP4 SLC61A1 WIPF1 AGBL5 CEP295 FIG4 SCN2B PRKAA2 C1orf50 CMKLR2 CELF1 CCDC87 AZGP1P1 SBSPON LRP3 IQCE TMEM8B N4BP2L2 PDCD5 CUL5 TULP2 SLC24A2 ADAM7 CBFA2T3 GNAL
ZNF442 ZNF215 DOCK5 CDR2 RPAP3 DUSP3 APBA2 SLC8A1 OR2H1 RIMBP2 MFF CLUL1 PPP2R2B HPS6 GRK4 PDE6G PCDHGB5 PIKFYVE RAB14 STAG3 NR6A1 ALDOAP2 OPRPN MERTK CTNNBIP1
G3BP1 HRC ENTR1 CIITA SCN10A SMARCC2 SLC34A1 LOC284244 ARHGEF7 MFSD11 CLTB SCRIB TEC IBA57 KATNIP MED18 MSRB2 TAPT1 CEBPB MBL1P TEX13B VSIG10 CSF2 DHX30 BAG4
ZNF175 SLC38A10 ERICH1 MCF2 CLSTN2 OR2H2 LOC100130741 MFSD1 NEU2 ANGEL2 ZNF250 KIR3DX1 MYOZ1 R3HDM2 HPCAL4 RRH HDAC3 AGAP2 SLC35F2 MEAK7 PRDM16 DAO ZNF484 EBNA1BP2 ANO2
ACTR10 SP3P GPAA1 LOC100287483 GNPTAB SLITRK2 PLAC4 TAAR5 THNSL1 ZNF304 TTC27 RASAL2 SLC48A1 DPYSL4 KIF3C ZNF696 SPAG1 RPL23AP53 OGFOD3 FZD3 SIRT5 TBC1D29P KCNIP2 MAPK13 FAM204A
COL5A2 FOXP3 RUFY1 GPR107 ACHE CCNP CLSTN3 IL5RA ADCK2 PDX1 ZNF816 PPIP5K2 MTO1 SHOX ACOX1 FOXD2 GRM5 CSTF1 DRP2 CST2 IL33 AKIP1 CHMP4A SSR1 PXMP2
FSHR LMAN2L CCNJL GPX5 DLGAP1 ACOT13 PSMD12 RSPH6A LXN BCORL1 CENPO RGS9 CDKN2A-AS1 FICD GUCA1A ZSCAN2 SYP SH3PXD2A IGSF9B ICMT NEUROD4 P2RX3 LARGE1 ZC3H7B FADS3
VN1R1 RTL10 B4GALNT1 CDH8 TAS2R4 ZNF506 LCOR LSAMP NAP1L2 ZNF117 GRK1 PIK3C2B NF1 PIGH CDC50A TOB2 SNCG CST4 LRRC49 FBN1 WNT2B CPSF6 PCSK7 IMPACT ENPP4
